# Subcutaneous Tissue-Liver Axis Gluconeogenesis GSE57054 1

Organism: Mus musculus
Source: Enrichr library RNAseq Automatic GEO Signatures Mouse
Set type: genes differentially expressed between conditions of a GEO RNA-seq study

Up-regulated or higher (250):
1810055G02Rik, Abca1, Acox1, Acp3, Actg1, Adamts1, Ahr, Akirin1, Alpk1, Apcs, Apex1, Arfip2, Arhgef26, Arid5a, Atp2a2, B3galt1, Bag3, Baz1a, Bcl3, Brix1, C5ar1, C9orf72, Cpb2, Ccdc86, Ccl6,
Ccnl1, Cebpd, Cers6, Chac1, Chst2, Cldn14, Clp1, Clpx, Cpne8, Creb3l2, Ctf1, Ctsc, Cul1, Cxcl1, Cyb561, Cyp2c70, Cyp3a13, Ddx3x, Ddx3y, Dennd2b, Desi2, Crp, Dnajb9, Dnttip2, Dop1a,
Dpp9, Efna1, Lbp, Eif1a, Eif2b4, Eif4a1, Ell, Epb41, Etv6, Extl3, Fga, Fgb, Fgg, Fgl1, Fh1, Flot2, Fndc3b, Fosl2, Foxred1, Gabpb1, Gadd45g, Gan, Garem1, Gas6, Gcnt2,
Gja4, Gjb2, Gm6493, Gm7694, Gnl2, Gnpnat1, Gsdmcl2, Gtf2a2, H3f3b, Hacd3, Heatr1, Hif1a, Hip1r, Hipk3, Hnrnph2, Hp, Hspa8, Hspb8, Dap, Ibtk, Ifitm2, Igfbp1, Il13ra1, Il17ra, Il1r1,
Il6st, Insc, Irak4, Ireb2, Irs2, Isyna1, Itih3, Itih4, Jmjd1c, Jun, Junb, Kdm4a, Kdm5c, Kif5b, Kmo, Lcn2, Leap2, Litaf, Lpgat1, Lrg1, Lrrc59, Lrrc8a, Lysmd3, Map3k8, Map7d1,
Pcm1, Mctp2, Mical2, Mid1, Mtnap1, Myd88, Myh9, Nedd4l, Nfil3, Ngdn, Nipa2, Nlrp12, Nnmt, Nop58, Nos1ap, Nostrin, Nufip2, Opn3, Orm1, Orm2, Osmr, Pcid2, Pid1, Pik3ap1, Pim3,
Plrg1, Pnp, Polr3d, Ppil4, Ppp4r2, Ppp4r4, Prg4, Prkab1, Pspc1, Ptp4a1, Ptpn1, Ptpn2, Qsox1, Rab18, Ralgapa2, Rap1b, Raph1, Rbm18, Rbm48, Rce1, Ripor3, Rnf103, Rnf185, Rnf38, Rrp1b,
Rwdd4a, Saa1, Saa2, Sat1, Sbno2, Sebox, Sema6b, Serpina10, Serpina3c, Serpina3m, Serpina3n, Sf3b3, Sfpq, Sh3bp2, Shb, Skap2, Slc11a2, Slc22a5, Gda, Slc30a10, Slc30a5, Slc35a4, Slc37a1, Slc39a1, Slc39a14,
Slc41a1, Slc41a2, Smad1, Snx10, Socs3, Sowahc, Spata13, Sptlc2, Spty2d1, Srsf3, St3gal1, St3gal4, Stat2, Stat3, Steap4, Susd6, Tacc2, Tbc1d15, Tbl1xr1, Tbl2, Tgm1, Tgm2, Thpo, Ticam1, Tifa,
Tiparp, Tirap, Tle3, Tmem39a, Tmem87b, Tnfrsf1a, Tnip2, Tra2b, Trak2, Trmt61a, Tshb, Tspan4, Ttpa, Ttpal, Txndc11, Txnrd1, Ube2g2, Ung, Wasl, Ypel2, Ythdf1, Zbtb7c, Zc3h12a, Zc3h13, Zc3h7a

Down-regulated or lower (250):
1600014C10Rik, 2610528J11Rik, 9430015G10Rik, Adcy6, Agfg2, Ago1, Agrn, Ajuba, Als2cl, Ampd2, Ank3, Ankrd16, Ankrd27, Anp32a, Apol7a, Arhgef16, Arhgef37, Arrdc3, Atm, Atosb, Atp7b, Atxn2, BC021891, Bcar3, Bcl7a,
Bcl9l, Bco2, Bcorl1, Bicral, Bid, Bivm, Bltp3a, C130074G19Rik, Card10, Casp9, Cbfa2t2, Ccdc141, Ccdc157, Cdc14b, Cdc42bpg, Cep131, Cep68, Cfap20, Cgn, Cirbp, Cldn1, Cnnm3, Cnppd1, Col5a3, Coq8a,
Cutal, Cyp2u1, Cyp7a1, Dact2, Dapk2, Dbp, Dclk3, Dhdh, Dhrs7l, Dixdc1, Dlg3, Dnmt3a, Dsc2, Dsp, Dyrk1b, Dyrk2, Eepd1, Exph5, Extl2, F3, Fads6, Fam13a, Fam20c, Fam53b, Fbxl18,
Fbxl20, Fbxl8, Fbxo21, Fchsd2, Fdps, Fgfr4, Fgfrl1, Fn3k, Rufy3, Fzd4, Gas1, Gclc, Gm18776, GM9747, Gna12, Gnpda1, Gorasp1, Gpd1l, Gprin3, Gpsm2, Hdac11, Hdac5, Hhex, Hjurp, Hs1bp3,
Il22ra1, Ing2, Inppl1, Iqce, Irf6, Irs1, Itga3, Jade1, Kank2, Kcnk10, Kcp, Khnyn, Klb, Klf16, Klhl42, Krabd3, Lasp1, Lpcat3, Lrit1, Lrrc3, Lrrc45, Lzts3, Madd, Map2k6, Map3k13,
Gck, Mapk15, Marf1, Marveld1, Mblac2, Miga2, Mmp15, Mn1, Mov10, Mpdz, Mtnr1a, Mug3-ps, Mycl, Nectin1, Nhsl3, Nim1k, Nr1d1, Nr1h5, Nr2f2, Nrn1, Nt5c3, Ocln, Osbpl5, Paqr7, Pcbp4,
Pcnx4, Pde9a, Per3, Pfkm, Phlpp1, Pias3, Plekha7, Plekhf1, Plekhg3, Plekhg5, Pnkd, Polg2, Ppargc1b, Ppp1r13b, Prkcz, Prkd3, Prpsap1, Prr12, Ptdss2, Pxylp1, Rad51d, Rap2a, Rassf7, Rassf8, Repin1,
Rin3, Ripor1, Rmc1, Rnf152, Rnf43, Rtkn, Rtn4rl1, Samd1, Samd8, Septin9, Sesn1, Sesn3, Sap130, Sgk2, Sgms2, Sh2d4a, Sh3pxd2a, Shf, Shfl, Sipa1l2, Slc2a2, Slc35e2, Slc38a7, Slc66a2, Slc6a6,
Smurf1, Snx21, Snx30, Sox5, Spsb2, Srd5a1, Sucnr1, Svil, Syde2, Sytl1, Tbc1d13, Tbc1d16, Tbc1d24, Tbc1d30, Tef, Tet3, Tfap4, Tiam2, Tjp3, Tmem131l, Tmem201, Tmem25, Tmem278, Tmie, Tmppe,
Tnfaip8l3, Tnfsf10, Tns3, Tppp, Triobp, Trit1, Tsc1, Txnl4b, Tyk2, Ube2h, Usp28, Vwce, Wee1, Xkr8, Zbtb12, Zc3h6, Zcchc2, Zfp101, Zfp398, Zfp467, Zfp512b, Zfp710, Zfyve1, Zfyve21, Zmym3

Study: GSE57054
